Set: Generalized seizures C0234533 mouse GSE6614 sample 169
Species: Mus musculus
Database: Enrichr library Disease Perturbations from GEO
Study: GSE6614
Set type: genes differentially expressed in disease samples or models against controls
Resource: http://www.ncbi.nlm.nih.gov/geo/

Up-regulated or higher (321):
Tpt1, Impact, Rnf14, Smdt1, Id2, Isca1, Atp5po, Sdhd, Hmgn1, Gabrg2, Rasd1, Ttr, Syt1, Arf4, Tmx2, Ywhag, Fkbp2, Supt6, Rps10, Gng3, Ociad1, Snx3, Psma2, Rpsa-ps10, Eif3j1,
Reep5, Sst, Ndufa13, Ndufb8, Fez1, Gpm6b, Gm2a, Hmgcs1, Hnrnpdl, Rac1, Dnaja2, Aqp4, Ndrg2, Actb, Matr3, Atp6v0e2, S100b, Cript, Midn, Btf3, Rpl22l1, Tiparp, Marcks, Nell2, Calm2,
Cfl1, Tspyl4, Serpini1, Crmp1, Snrpb, Timp3, Bcap29, Dusp1, Paip2, Rnf13, Hbb-b2, Ap1ar, Ppp1cb, Nomo1, Rpl10, Ythdf1, Cadps, Pcbp1, Pomp, Sat1, Aco2, Fosb, Rpl7a, Gpr37l1, Ndrg4,
Pnkd, Pafah1b1, Ier2, Rpl10a, Stmn2, Prdx1, Mtch2, Tuba1b, Ube2g1, Ramp1, Plat, Tkt, Dhrs1, Rnf141, Tspan7, Slc3a2, Dnajb1, Mbnl1, Usp9x, Usp2, Pkp4, Olfm1, Mef2d, Med27, Gpx4,
Sf3a2, Necap1, Bbln, Cd164, Zranb2, Slc25a4, Ccndbp1, Hpcal1, Clptm1, Epn2, Elob, Plpp3, Atp2a2, Actg1, Enpp2, Tuba1c, Arxes2, Akr1a1, Rpl28, Atp5f1c, Marchf7, Krtap5-1, Fkbp1a, Atp5f1a, Ca2,
Atp5if1, Eif2s3x, Stx1a, Itm2b, Laptm4a, Isca2, Snca, Ptms, Septin4, Mapt, Atp6v0c, Atp6v1c1, Fth1, Klf9, Ubb, Septin7, Tst, Ndufa11, Cox7b, Klf10, Rab6a, Stx7, Fxyd1, Pja1, Slc6a9,
Dipk1b, Gm4983, Nsg2, Bdnf, Tgoln1, Dnaaf10, Eif4a2, Sdhc, Dusp6, Ptp4a1, Or13j1, Jund, Dstn, Dio2, Gdi1, Ube2d3, Sez6l, Rhob, Scg5, Elovl5, Nfkbia, Tuba4a, Zfp281, Glrb, Nrsn1,
Cs, Dynll2, Rpl34, Hnrnpa2b1, Atp5mj, Oaz1-ps, Sec16a, Pcdha2, Hcfc1r1, Nr4a1, Zfp94, Pcp4, Rps3, Hopx, Gh, Igf2, Id4, Itgav, Dld, Plk2, Mdh2, Vps35, Rpl7, Hmgb3, Gpi1,
Thy1, Cxxc5, Lxn, Kdelr1, Itfg1, Ywhaq, 4833439L19Rik, H3f3b, Cltc, Btg2, F3, Per1, Errfi1, Myl12a, Cstb, Mat2a, Srsf5, Sar1a, Atp6v1e1, Tubb3, Cnpy2, Ahcyl1, Rpl21, Actr3, Tmsb10,
Ndufs5, Eef1a1, Ppp3ca, Rgs4, Lmo4, Gabra1, Dnaja1, Ndufb6, Vamp2, Psmb6, Tubb2a, Pkia, Rab18, Ttc3, Usp33, GM19491, Cycs, Cebpd, Fabp7, Adgrl1, Egr1, Pltp, Spg21, Hnrnpk, Ddit4,
Prdx6b, Ndufb9, Plac9, Dynlt1a, Tsc22d1, Ndufs3, Eps15, Eif3k, Stmn4, Pim3, Fos, Rpl6, Gm15772, Oga, Tagln3, Skp1, Fyn, Osbpl1a, Qdpr, Rad21, Eid1, Tubb4a, H3f3a, Ppa1, Hdhd2,
Cct4, Rpl19, Mfge8, Rgs2, Ptma, Surf4, Gltp, Gdi2, Bhlhe40, Egr2, Gad1, Tpi1, Junb, Rps27rt, Plp1, Atp5c1-ps, Gm11847, Ccn3, Ddx5, Sgk1, Ndrg1, Cntn1, Ifrd1, Calm1, Ubc,
Ppp2r1a, Nrep, Rcn2, Ldha, Gm6570, Rps6, Ca8, Scg2, Prl, Phyh, Pfn2, Cebpb, Sparcl1, Rab11b, Gnai2, Sdhb, Ndfip1, Pcmt1, Ly6h, GM19558, Gap43

Down-regulated or lower (279):
Uqcr10, Rere, Tmem259, Bmi1, Cited2, Hsbp1, Nckap1, Tnk2, Tcf4, Cldn5, Trio, Bsg, Ank, Top1, Trir, Pla2g12a, Eef2, Cpe, Ppp3r1, Apod, Snrk, Atp6v0b, Cox6a1, Rnf167, Eif1b,
Hnrnpm, Rragc, Ypel3, Ndufa7, Bud31, Grcc10, Rpl5, Zwint, Tubb5, App, Mir686, Sh3gl3, Degs1, Sprr2j-ps, Spp1, Rps26, Brd4, Dnm1, Gspt1, Nherf1, Eng, Mt3, Rplp1, Gtf3c1, Dcaf1,
Mrfap1, Ctdsp2, Erdr1x, Gria2, Epop, Cct7, Tmem160, Mff, Rnf145, Ogdh, Icam5, Rps15a, Ndufb7, Pnrc2, Ppp2cb, Maf1, Anln, Rps17, Ndufa5, Ccng2, Cox7a2, Egln2, Tro, Ewsr1, Ctsd,
Rasgrf1, Ctsf, Dmtn, Tmem119, Thrap3, Mt1, Mypop, Cdk2ap1, Nudt3, Prnp, Astn1, Hey1, Hp1bp3, Psmd3, Mxd4, Slc20a1, Apoe, Slmap, Hspa5, Pabpc1, Rnasek, Lsm14a, Stub1, Fscn1, Meg3,
Rsrp1, Akirin2, Fam171a1, Imp3, Pacsin1, Scn1b, Ndufb2, Arf1, Atp5mk, Hsph1, Itpr1, Eef1a2, Llgl1, Atp1b3, Nipsnap2, Rmnd5a, Gm10845, Git1, Atp5pf, Ptov1, Hpca, Nkiras1, Psd, Saraf, BC094435,
Id3, Uqcrq, Pde1b, Rps2, Gsn, Srsf9, Ap1s1, Tomm7, Hsp90aa1, Ugdh, Dynll1, Dipk2a, Ralbp1, Ccnl2, Camk2b, Clk1, Nrgn, Rps7, Ybx1, Nsf, Ckb, Hmgcl, Pura, Avp, Fkbp4,
Grina, Sparc, Lancl1, Ddx39b, Kalrn, Cpsf7, Glrx3, Htra1, Nudt9, Abhd8, Pnpla2, Arl6ip1, Rbm42, Arl2bp, Celf4, Gabrb1, Immp1l, Ndufc1, Srsf2, Cyp2a5, Mid1ip1, Nbl1, Ptk2b, Basp1, Rab24,
Herc1, Pabpn1, Tpp1, Scd1, Morf4l1, Mark2, Atxn7l3, Cd99, Lamp1, Tmed4, Glmp, Ndufv1, Gclm, Mlf2, Hba-a1, Ngef, Pcsk1n, Capns1, Yipf4, Tle5, Pdcd5, Gsk3a, Pcdhga10, Hk1, Rfng,
Txndc16, Cdk9, Selenbp2, Nefh, Tef, Ptprn, Slc22a17, Ndufb5, Rtn3, Agt, Phtf1, Cox7c, Flot1, Chchd10, Sptbn1, Tradd, Ncbp2as2, Tmed2, Rpl37, Ctnnd2, Dpm3, Mrpl28, Fnta, Cog6, Nisch,
Unc5c, Cbx6, Copa, Dynlrb1, Selenot, Ncdn, Ptgds, Polr2m, Snap25, Rundc3a, Pcbp2, Ank3, Uba2, Aldoc, Inppl1, Atp6v1b2, Pfdn2, Csnk1g2, Drap1, Rabac1, Nup50, H1f0, A4galt, H1f2, Krtcap2,
Rnf11, H2bc4, Ndufa2, U2af2, Spns1, H2az2, Gnao1, Dbnl, Ank1, Aatk, Ly6e, Cyb5a, Uqcrc1, Serinc3, Yipf5, Sqstm1, Itih3, Klc1, Tab2, Itm2c, Bri3, Ntsr2, Scrg1, Rps28, Mrpl18, Anapc11,
Baz1b, Commd6, Arhgap39
